Organism: Homo sapiens
Source: Enrichr library HDSigDB Human 2021
Set type: gene signatures collected for Huntington's disease research
Resource: https://www.hdinhd.org/

Genes (185):
ABCA2, ACHE, ACTN1, ACTN2, ADAMTS3, ADCY3, ADORA2A, ADRA2C, ANO3, AP3B1, APBA2, APLP1, ARL2, ARPP19, ATP2B1, AUTS2, BCR, BLCAP, CA12, CACNA1H, CD68, CDH6, CDHR1, CENPS, CENPS-CORT,
CHST15, CNMD, COCH, COL17A1, CORT, CRKL, CRYBG3, CS, CYLD, DAAM1, DACH1, DBN1, DGKB, DIAPH2, DLX5, DNAJB6, DOCK4, DRD1, DUSP14, EFR3A, EML1, ENTPD3, ENTPD6, EPB41L2, EPB41L3,
ERBB3, EYA1, FABP6, FAM171A1, FKBP1A, FKBP1C, FNBP1L, FOLH1, FOLH1B, FOXO1, GABBR2, GAD2, GAL3ST1, GNAS, GNG7, GPR162, GPR6, GRIK5, GRM3, GUCA1A, GUCA1ANB-GUCA1A, GUCY1A1, HACD2, HIBCH, HNF4A,
HPCA, HRAS, HSPBP1, HTR2C, IPO13, ISL1, IVNS1ABP, JCAD, KCNAB1, KCNC1, KCTD17, KIF5C, LPL, LRP3, LRPAP1, MAN1C1, MAP3K9, MAST1, ME3, MEIS2, MICAL2, MLF1, MN1, MPPED2, MTHFD1,
MXRA7, MYH7, NAV3, NCDN, NDUFS3, NEB, NEUROD2, NNAT, NPY, ONECUT2, PAM, PBX3, PC, PCP4, PDE1B, PDE6B, PDYN, PDZD2, PEG3, PENK, PHKA1, PHKB, PIK3C2B, PIP5K1B, PIP5K1C,
PLK2, POU3F1, PPFIA3, PPP1R16B, PPP1R1A, PPP1R7, PPP2R2A, PTDSS1, PTPN7, RAB40A, RAB40AL, RAB40B, RAP1GAP, RARB, RASGRP2, RCN1, RGS14, RGS20, RGS9, RHOQ, RXRG, RYR3, SCARB1, SCG2, SEPTIN6,
SIK3, SIPA1L1, SIX3, SLC4A3, SMARCD3, SMS, SNAP25, SNCB, SNX27, SORBS2, SORL1, SOS2, SPOCK3, SRGAP3, SST, ST8SIA3, STX3, STXBP1, SV2B, SV2C, TAC1, TCAF1, TLE4, TMEM135, TMEM151B,
TMEM158, TOMM34, TOMM70, TPBG, TSPAN5, ULK1, VLDLR, VSNL1, WWC1, YPEL1

Set: Caudate Nucleus Coexpressed Gene Module PMID17101986
Study: PMID:17101986
